# Pentoxifylline_Hs 766T

Organism: Homo sapiens
Source: Harmonizome dataset Tahoe Therapeutics Tahoe 100M Perturbation Atlas
Set type: drug perturbation
Association: gene-drug perturbation associations by differential expression of gene following drug perturbation
Measurement: gene expression by RNA-seq

Pentoxifylline perturbation in Hs 766T cell line (Tahoe Therapeutics)

Increased expression (100):
TIMP3, GAPDH, PTMA, LOC112694756, CD55, TMSB10, FLNB, NDRG1, ENO1, H1-0, LDHA, PODXL, HSPG2, MT2A, FTH1, IGF2, RPS8, B2M, GNAS, KRT17, TMSB4X, TPT1, LAMA5, RPS6, RPS3,
FTL, ALCAM, S100A10, PPDPF, RPS19, HSP90B1, ANXA1, ITGB4, RPLP1, TOP2A, PGK1, BHLHE40, LMNA, STC1, ATP1B1, EEF2, MKI67, S100A11, RPS21, RPL12, PKM, RPL37, MTSS1, FLNA, MUC5AC,
RACK1, POTEF, PGAM4, IFITM3, YBX3, EZR, EGR1, EFHD2, ANLN, RPL26, RPL34, RPL11, SLCO4A1, SERPINE1, TAGLN2, HMGA1, FOSB, RPL37A, FUT8, ARL6IP1, RPL31, S100A2, EMP1, SAMD9, SH3BGRL3,
RPL35, FSCN1, EEF1G, TPX2, SULF2, MARCKS, NCOR2, RPL23, RPL36, RPS2, YWHAB, EIF4A1, PHLDA1, TAF1D, GUK1, RPS27, MYH9, RPS14, DUSP6, RPL30, WASF2, TPI1, IFITM1, RPL13A, RPL28

Decreased expression (100):
- FOXO1 (forkhead box O1)
- IL1RAPL1 (interleukin 1 receptor accessory protein like 1)
- MYOF (myoferlin)
- NRIP1 (nuclear receptor interacting protein 1)
- SULF1 (sulfatase 1)
- PDE4D (phosphodiesterase 4D)
- BCAR3 (BCAR3 adaptor protein, NSP family member)
- OSMR (oncostatin M receptor)
- NEK7 (NIMA related kinase 7)
- PRELID2 (PRELI domain containing 2)
- PALM2AKAP2 (PALM2 and AKAP2 fusion)
- BMAL2 (basic helix-loop-helix ARNT like 2)
- KIAA1217 (KIAA1217)
- MEF2A (myocyte enhancer factor 2A)
- SMYD3 (SET and MYND domain containing 3)
- N4BP2L2 (NEDD4 binding protein 2 like 2)
- AOPEP (aminopeptidase O (putative))
- ATXN1 (ataxin 1)
- DDX60L (DExD/H-box 60 like)
- RIN2 (Ras and Rab interactor 2)
- MBNL1 (muscleblind like splicing regulator 1)
- CEMIP (cell migration inducing hyaluronidase 1)
- PHLDB2 (pleckstrin homology like domain family B member 2)
- PICALM (phosphatidylinositol binding clathrin assembly protein)
- FNDC3A (fibronectin type III domain containing 3A)
- EGFR (epidermal growth factor receptor)
- HIVEP2 (HIVEP zinc finger 2)
- NCOA3 (nuclear receptor coactivator 3)
- DPYD (dihydropyrimidine dehydrogenase)
- PDLIM5 (PDZ and LIM domain 5)
- HM13 (histocompatibility minor 13)
- SMAD3 (SMAD family member 3)
- RICTOR (RPTOR independent companion of MTOR complex 2)
- FOXP1 (forkhead box P1)
- BLCAP (BLCAP apoptosis inducing factor)
- SETX (senataxin)
- ITGAV (integrin subunit alpha V)
- AKAP13 (A-kinase anchoring protein 13)
- PTBP3 (polypyrimidine tract binding protein 3)
- NR3C1 (nuclear receptor subfamily 3 group C member 1)
- NFAT5 (nuclear factor of activated T cells 5)
- B4GALT5 (beta-1,4-galactosyltransferase 5)
- FRMD5 (FERM domain containing 5)
- RAD51B (RAD51 paralog B)
- FNDC3B (fibronectin type III domain containing 3B)
- ANKRD33B (ankyrin repeat domain 33B)
- SLC45A4 (solute carrier family 45 member 4)
- ZFC3H1 (zinc finger C3H1-type containing)
- SBF2 (SET binding factor 2)
- ANKH (ANKH inorganic pyrophosphate transport regulator)
- ATM (ATM serine/threonine kinase)
- CTNND1 (catenin delta 1)
- DGKH (diacylglycerol kinase eta)
- TRPC4AP (transient receptor potential cation channel subfamily C member 4 associated protein)
- ASH1L (ASH1 like histone lysine methyltransferase)
- METTL15 (methyltransferase 15, mitochondrial 12S rRNA N4-cytidine)
- HERC4 (HECT and RLD domain containing E3 ubiquitin protein ligase 4)
- WARS1 (tryptophanyl-tRNA synthetase 1)
- ARB2A (ARB2 cotranscriptional regulator A)
- MEF2C (myocyte enhancer factor 2C)
- VPS13B (vacuolar protein sorting 13 homolog B)
- BRAF (B-Raf proto-oncogene, serine/threonine kinase)
- DOCK4 (dedicator of cytokinesis 4)
- COG5 (component of oligomeric golgi complex 5)
- KLF7 (KLF transcription factor 7)
- PDIA3 (protein disulfide isomerase family A member 3)
- MAP4K4 (mitogen-activated protein kinase kinase kinase kinase 4)
- NLRP1 (NLR family pyrin domain containing 1)
- SLC38A6 (solute carrier family 38 member 6)
- TJP1 (tight junction protein 1)
- PTPN13 (protein tyrosine phosphatase non-receptor type 13)
- TMTC2 (transmembrane O-mannosyltransferase targeting cadherins 2)
- INTS6 (integrator complex subunit 6)
- RIGI (RNA sensor RIG-I)
- ITGBL1 (integrin subunit beta like 1)
- CUL4B (cullin 4B)
- ZSWIM6 (zinc finger SWIM-type containing 6)
- SOD2 (superoxide dismutase 2)
- NAB1 (NGFI-A binding protein 1)
- PTK2 (protein tyrosine kinase 2)
- LRBA (LPS responsive beige-like anchor protein)
- RASAL2 (RAS protein activator like 2)
- MECOM (MDS1 and EVI1 complex locus)
- PHF20L1 (PHD finger protein 20 like 1)
- EHBP1 (EH domain binding protein 1)
- RB1CC1 (RB1 inducible coiled-coil 1)
- EXOC4 (exocyst complex component 4)
- BRIP1 (BRCA1 interacting DNA helicase 1)
- EXOC6B (exocyst complex component 6B)
- OXR1 (oxidation resistance 1)
- DOCK9 (dedicator of cytokinesis 9)
- PTPN12 (protein tyrosine phosphatase non-receptor type 12)
- DENND4A (DENN domain containing 4A)
- NCKAP5 (NCK associated protein 5)
- LYST (lysosomal trafficking regulator)
- LIFR (LIF receptor subunit alpha)
- CLU (clusterin)
- UBE2H (ubiquitin conjugating enzyme E2 H)
- LUZP1 (leucine zipper protein 1)
- CBFA2T2 (CBFA2/RUNX1 partner transcriptional co-repressor 2)
